Organism: Homo sapiens
Source: Enrichr library LINCS L1000 Chem Pert
Set type: genes differentially expressed after treatment with a drug or compound
Resource: https://clue.io/

Up-regulated or higher (86):
- LOC100499177
- ERAP1 (endoplasmic reticulum aminopeptidase 1)
- C2orf72 (chromosome 2 open reading frame 72)
- ATP2B4 (ATPase plasma membrane Ca2+ transporting 4)
- HSPH1 (heat shock protein family H (Hsp110) member 1)
- BOP1 (BOP1 ribosomal biogenesis factor)
- CCND1 (cyclin D1)
- CCNF (cyclin F)
- CCL18 (C-C motif chemokine ligand 18)
- EHMT1 (euchromatic histone lysine methyltransferase 1)
- APC2 (APC regulator of Wnt signaling pathway 2)
- CCL5 (C-C motif chemokine ligand 5)
- HGF (hepatocyte growth factor)
- CMAS (cytidine monophosphate N-acetylneuraminic acid synthetase)
- CDC40 (cell division cycle 40)
- ASAP2 (ArfGAP with SH3 domain, ankyrin repeat and PH domain 2)
- REG1CP (regenerating family member 1 gamma, pseudogene)
- GJB3 (gap junction protein beta 3)
- FDFT1 (farnesyl-diphosphate farnesyltransferase 1)
- CD44 (CD44 molecule (IN blood group))
- CACTIN (cactin, spliceosome C complex subunit)
- ATP6V1C1 (ATPase H+ transporting V1 subunit C1)
- PHGDH (phosphoglycerate dehydrogenase)
- BATF (basic leucine zipper ATF-like transcription factor)
- ACSBG1 (acyl-CoA synthetase bubblegum family member 1)
- BIRC5 (baculoviral IAP repeat containing 5)
- CA12 (carbonic anhydrase 12)
- AKR1C1 (aldo-keto reductase family 1 member C1)
- ARHGEF3 (Rho guanine nucleotide exchange factor 3)
- ERLIN1 (ER lipid raft associated 1)
- DSG2 (desmoglein 2)
- SQOR (sulfide quinone oxidoreductase)
- CAT (catalase)
- GDI2 (GDP dissociation inhibitor 2)
- CDK1 (cyclin dependent kinase 1)
- HCG4B (HLA complex group 4B)
- BRD4 (bromodomain containing 4)
- GBX2 (gastrulation brain homeobox 2)
- AMDHD2 (amidohydrolase domain containing 2)
- KCNA6 (potassium voltage-gated channel subfamily A member 6)
- ITGB3BP (integrin subunit beta 3 binding protein)
- CDADC1 (cytidine and dCMP deaminase domain containing 1)
- CUL4B (cullin 4B)
- NR3C1 (nuclear receptor subfamily 3 group C member 1)
- C6orf62 (chromosome 6 open reading frame 62)
- RAC2 (Rac family small GTPase 2)
- CDHR1 (cadherin related family member 1)
- PTK2B (protein tyrosine kinase 2 beta)
- TWF2 (twinfilin actin binding protein 2)
- CMC2 (C-X9-C motif containing 2)
- SPAG7 (sperm associated antigen 7)
- MELK (maternal embryonic leucine zipper kinase)
- CCDC25 (coiled-coil domain containing 25)
- ARHGAP25 (Rho GTPase activating protein 25)
- SLC35F6 (solute carrier family 35 member F6)
- KATNA1 (katanin catalytic subunit A1)
- EIF5B (eukaryotic translation initiation factor 5B)
- HLF (HLF transcription factor, PAR bZIP family member)
- HLTF (helicase like transcription factor)
- DPYD (dihydropyrimidine dehydrogenase)
- ARHGEF6 (Rac/Cdc42 guanine nucleotide exchange factor 6)
- ASIC2 (acid sensing ion channel subunit 2)
- AMZ2 (archaelysin family metallopeptidase 2)
- TCERG1 (transcription elongation regulator 1)
- CYP51A1 (cytochrome P450 family 51 subfamily A member 1)
- DICER1 (dicer 1, ribonuclease III)
- POLD4 (DNA polymerase delta 4, accessory subunit)
- TSPAN6 (tetraspanin 6)
- KLF3-AS1 (KLF3 antisense RNA 1)
- AGK (acylglycerol kinase)
- CGGBP1 (CGG triplet repeat binding protein 1)
- SH3BP5 (SH3 domain binding protein 5)
- UTP25 (UTP25 small subunit processome component)
- ATP2C1 (ATPase secretory pathway Ca2+ transporting 1)
- C2orf68 (chromosome 2 open reading frame 68)
- SYNGR3 (synaptogyrin 3)
- HEBP1 (heme binding protein 1)
- ANGPTL2 (angiopoietin like 2)
- NOSIP (nitric oxide synthase interacting protein)
- ATP5MG (ATP synthase membrane subunit g)
- DKK3 (dickkopf Wnt signaling pathway inhibitor 3)
- CD81 (CD81 molecule)
- BNC2 (basonuclin zinc finger protein 2)
- C1orf35 (chromosome 1 open reading frame 35)
- CEP97 (centrosomal protein 97)
- CCR9 (C-C motif chemokine receptor 9)

Down-regulated or lower (63):
- CSGALNACT2 (chondroitin sulfate N-acetylgalactosaminyltransferase 2)
- PPFIBP2 (PPFIB scaffold protein 2)
- BBIP1 (BBSome interacting protein 1)
- KCNN4 (potassium calcium-activated channel subfamily N member 4)
- ATF7IP (activating transcription factor 7 interacting protein)
- PHC1 (polyhomeotic homolog 1)
- HLA-DRA (major histocompatibility complex, class II, DR alpha)
- ARAP2 (ArfGAP with RhoGAP domain, ankyrin repeat and PH domain 2)
- FAH (fumarylacetoacetate hydrolase)
- ABCC8 (ATP binding cassette subfamily C member 8)
- IDUA (alpha-L-iduronidase)
- ASMT (acetylserotonin O-methyltransferase)
- ETF1 (eukaryotic translation termination factor 1)
- GRM5 (glutamate metabotropic receptor 5)
- DEK (DEK proto-oncogene)
- ERG28 (ergosterol biosynthesis 28 homolog)
- TSKU (tsukushi, small leucine rich proteoglycan)
- IRF5 (interferon regulatory factor 5)
- DSP (desmoplakin)
- ZNHIT6 (zinc finger HIT-type containing 6)
- DMP1 (dentin matrix acidic phosphoprotein 1)
- PPIA (peptidylprolyl isomerase A)
- ZNF83 (zinc finger protein 83)
- CDC14B (cell division cycle 14B)
- PRDX2 (peroxiredoxin 2)
- OSBPL7 (oxysterol binding protein like 7)
- YRDC (yrdC N6-threonylcarbamoyltransferase domain containing)
- KRT4 (keratin 4)
- INTS9 (integrator complex subunit 9)
- ZNF821 (zinc finger protein 821)
- CBLL1 (Cbl proto-oncogene like 1)
- IGSF3 (immunoglobulin superfamily member 3)
- CFLAR (CASP8 and FADD like apoptosis regulator)
- PTPRF (protein tyrosine phosphatase receptor type F)
- PARM1 (prostate androgen-regulated mucin-like protein 1)
- POU3F2 (POU class 3 homeobox 2)
- DOCK9 (dedicator of cytokinesis 9)
- DUSP6 (dual specificity phosphatase 6)
- ZNF79 (zinc finger protein 79)
- RECK (reversion inducing cysteine rich protein with kazal motifs)
- TAF6 (TATA-box binding protein associated factor 6)
- TMEM230 (transmembrane protein 230)
- ZNF783 (zinc finger protein 783)
- CHD3 (chromodomain helicase DNA binding protein 3)
- ENPP1 (ectonucleotide pyrophosphatase/phosphodiesterase 1)
- ABCE1 (ATP binding cassette subfamily E member 1)
- PHKA1 (phosphorylase kinase regulatory subunit alpha 1)
- GABRA6 (gamma-aminobutyric acid type A receptor subunit alpha6)
- JMJD7 (jumonji domain containing 7)
- BFSP1 (beaded filament structural protein 1)
- TANK (TRAF family member associated NFKB activator)
- ELK4 (ETS transcription factor ELK4)
- EXT1 (exostosin glycosyltransferase 1)
- CXCL2 (C-X-C motif chemokine ligand 2)
- ALDH3B1 (aldehyde dehydrogenase 3 family member B1)
- ZNHIT2 (zinc finger HIT-type containing 2)
- INO80B (INO80 complex subunit B)
- COCH (cochlin)
- NEU2 (neuraminidase 2)
- NR4A2 (nuclear receptor subfamily 4 group A member 2)
- ALG12 (ALG12 alpha-1,6-mannosyltransferase)
- NPAS2 (neuronal PAS domain protein 2)
- ATP9A (ATPase phospholipid transporting 9A)

Set: CPC006 HT115 6H-mw-a1-12-10.0
